# Moxaverine

Organism: Homo sapiens
Source: Enrichr library LINCS L1000 Chem Pert Consensus Sigs
Set type: genes differentially expressed after treatment with a drug or compound
Resource: https://maayanlab.cloud/sigcom-lincs/#/Download

Up-regulated or higher (245):
ABCG1, ACOT7, ACSL3, AGO3, AGRN, AHSA1, AKR7A2, AMIGO2, AMPD3, ANGPT1, ANXA10, APOBEC3B, APOBEC3G, ARG1, ARHGEF40, ARNT2, BBX, BLNK, BMP4, BTN3A1, BUB3, CALML5, CALR, CAMK2N1, CAV2,
CCDC68, CCDC91, CCL20, CCL5, CCND3, CD59, CDK14, CES2, CFH, CHD1L, CIRBP, CLDN8, CLEC11A, CLGN, COL4A5, COL4A6, COL7A1, COL9A2, COLEC11, COMT, CRP, CSRP2, CXCL1, CXCL10, CXCL11,
CXCL13, CXCL9, CYP4F3, DDX3Y, DGKZ, DHRS2, DLK1, DNAJB2, EDRF1, EFHD2, EHF, EIF1AY, EIF5, ELF5, EN2, ENTPD1, EPB41L4B, FABP1, FAM111A, FERMT1, FST, FTH1, FZD10, G3BP1, GABRP,
GALNT2, GBP1, GCH1, GCLM, GGA1, GLB1L2, GLG1, GMNN, GNA11, GOLGA8A, GOLGA8H, GPNMB, GPX2, GRB7, GSAP, HAL, HMGA1, HPCAL1, HPGD, HSD17B2, HSPA1A, IER2, IGF2BP3, IGFBP1, IKBKE,
IKZF1, IL1A, INAVA, ISOC1, ITM2C, JAG1, KDM5D, KLF5, KRR1, KRT15, KRT23, KRT5, KRT7, KYNU, LBH, LCK, LGALS3BP, LIG1, LRRC49, MAGEA1, MAGEA12, MAGEA3, MAGEA4, MAGEA6, MCM7,
MICALL2, MMP12, MSMB, MYBL1, NAP1L1, NAP1L2, NBPF10, NDRG2, NEBL, NT5E, NUCKS1, NUP153, NVL, NXT2, OAS1, OFD1, ORC1, PACSIN2, PADI2, PAH, PARP8, PBX3, PCCB, PDGFA, PFN2,
PGAP1, PGAP3, PIP5K1B, PIR, PLA2G4A, PLAGL1, PLEKHS1, PLPP2, PLXNA1, PMCH, PPIF, PPOX, PRAME, PRKACB, PRKCSH, PRSS21, PRTN3, PSMD10, PTHLH, PTN, PWP1, RAD51AP1, RELB, RFC5, RND3,
RNF128, RNF138, RORA, RPIA, RPS4Y1, S100P, SCAP, SCGB1A1, SCML1, SDC1, SDC4, SEMA3C, SEMA5A, SERBP1, SERPINB5, SH3BGRL, SH3GLB2, SH3YL1, SHC1, SLAMF7, SLC25A6, SLC35A3, SLC6A8, SMAD2, SMS,
SMURF2, SNAI2, SOBP, SOX10, SP110, SPAG1, SPOCK1, SRPK2, ST13, STAG2, STAR, STAT1, TARDBP, TBC1D15, TDO2, TESC, TEX10, TFR2, TGFA, TIPRL, TKTL1, TMEM158, TOX3, TP63, TPTE,
TRAP1, TRAPPC3, TRIM14, TRMT13, TSPAN8, UBE2S, USP1, USP18, USP22, USP9Y, VNN1, VPS37C, VPS51, WASHC4, WIF1, WWP2, ZIC1, ZMIZ1, ZNF266, ZSWIM8

Down-regulated or lower (247):
ABCA8 ABLIM3 ACAA2 ACKR1 ACLY ACTC1 ACTN2 ACVR1B ADAMTS1 ADCY9 ADIPOQ AGR2 AGT AHNAK AKAP12 AKR1C3 ANK2 ANXA6 AQP1 AREG ARHGEF3 ASRGL1 ATG3 ATP1A2 ATP5PD
ATP6V0E1 BEX1 BICC1 BST2 CA12 CARMIL1 CASK CASP10 CCNB1 CCNG2 CD14 CD163 CD36 CD93 CDC42 CDH6 CEACAM6 CENPE CFI CHRDL1 CHST15 CIDEC CILP CLEC2B CNR1
COBLL1 COLEC12 COMP CPA3 CPB1 CPVL CRABP2 CRIP1 CRIP2 CRK CRNN CRYAB CTSB CTSZ CYB5A DACH1 DEPTOR DHCR24 DNAJB6 DNAJC7 DOK5 DPP4 DUSP1 ECI1 EDNRB
EGR1 ELOVL5 EMP1 EPHX1 ESR1 EZR F13A1 FABP4 FAP FASTKD5 FBLN1 FDFT1 FGFBP1 FHL1 FMOD FN1 FOSB GPC4 GPRC5A GPX1 GPX3 GRB14 GSTA4 HEBP2 HSPB8
ID4 IFITM1 IFITM2 IFITM3 IGFBP6 IL10RA IL1R1 IL6ST IRF8 IRX5 ITGA7 JPT1 KAT6A KHDRBS3 KIF20A KLF6 KLK11 KRT19 LAMP5 LEPR LIPG LOX LPL LRRC32 LSM1
LYVE1 MAFB MALL MAP4K4 MARCKS MELK MFAP5 MGLL MGP MLPH MMD MYL6B NDNF NEU1 NHERF1 NNMT NOP10 NOTCH2 NPC1 NPC2 NPY1R NRP1 NXN ORMDL2 OSBPL10
PAPSS2 PARP1 PCSK1 PDLIM3 PDZK1 PDZK1IP1 PELI1 PFKFB3 PI3 PITPNC1 PLA2G2A PLAAT3 PLAT PLIN1 PNP PPIC PPP1CA PPP1R1A PPP1R3C PPP2R5A PRDX2 PRKAG2 PTGIS PUDP PXDN
RAB4A RBFOX1 RBMS1 RBP4 RBPMS REEP1 REG1A REG1B REG3A RHOA RIPOR2 RNASE1 S100A10 S100A6 S100A8 S100A9 SC5D SCD SCD5 SELENOP SELENOT SEMA3B SERPINB1 SERPINE1 SERPINE2
SERPINF1 SFRP4 SLC16A4 SLC1A3 SLC2A3 SLC75A1 SLN SORBS1 SOX17 SPINK2 SPINK4 SPINT2 SPON1 SPRY1 SST STK10 SVEP1 TFF1 TFPI TFPI2 TGM2 THBS1 THBS4 TIMM8B TIMP3
TLR4 TM4SF1 TMED10 TMPRSS11E TNC TNNT1 TPD52L1 TPSAB1 TRIB2 TSC22D3 TSPAN13 TSPAN31 TXNDC9 UGT2B28 UNC13B UPP1 VAMP8 VCAN ZBTB18 ZBTB35 ZHX2 ZW10
